Perturbed factor: TET1 (DataSet_03_319)
Species: Homo sapiens
Database: KnockTF
Method: differential expression after knockdown or knockout of a transcription factor or cofactor; direction is not given

Most changed genes, in the source's order (500):
RPS2, FTL, MORF4L2, EEF1G, AHCY, PHB2, TMED2, COPZ1, GMPS, MRPS35, EIF4B, STIP1, E2F5, MRPS27, CLINT1, EEF1A1, TUBA1C, NUP160, LOC728643, LSM4, SERPINE1, TMEM123, ACTB, EIF3G, RPS9,
DNAJB1, TUBA1A, SMS, AURKB, TAF2, PGD, PGAM1, UTP4, SDCBP, SGK1, DDX21, CLIP3, PRDX3, NCKAP1, EMP3, GPX4, CCDC86, PRPS1, UBA2, SACK1D, XRCC5, NDUFB7, RPS3, IFI27L2, MYC,
MTA1, CLPTM1, TECR, TPI1, MRPL41, CDCA8, CCDC97, HNRNPK, GTF2H2B, MT1G, TMBIM6, C19orf33, SNRPA, RPLP0, DNAJB6, TPX2, TRAM2, ACTG1, PRMT5, TRMT112, GOLPH3, SUPT5H, TYMS, TMEM158, MRPL12,
EIF3J, USP5, RIC8A, TJP1, ACIN1, TTYH3, ANXA5, PPP1R14B, TWF1, RPL12, SIVA1, RNASEK, CNIH1, RHOXF2, KPNA2, SURF4, RUVBL2, APRT, SLC20A1, GNG10, DHCR7, JAK1, NUP153, KNSTRN, XPOT,
BLVRB, EIF3B, DDX23, TMED10, PLA2G4C, ATAD2, UBR4, MCM5, TRIM28, COLGALT1, BCAP31, MAGEA4, MCM3, DPEP3, ARF3, SRPRB, RELB, FDPS, GLUD1, JPT1, MLF2, TUBB, SEH1L, TOR4A, C1orf174,
ACTA2, MYDGF, ZC3H4, RAB5A, ITGAV, NMD3, MFN2, ANKRD33, BANF1, CAPNS1, MFAP5, CCT7, SCAF8, ZCCHC8, HNRNPA0, KCTD20, ITGA5, ZNF410, BCAT1, RPL35A, CERS2, H2AC20, TAGLN2, VGLL4, SQSTM1,
PRPF8, UBB, PGAM4, HDGF, NME1-NME2, NFE2L2, NDUFA11, IER3, MFGE8, COMMD1, MORF4L1, USP10, MAN2B2, EIF4G2, CDV3, TCEA1, PIPSL, RRAS2, RAP2A, KRTCAP2, C12orf56, PCMTD1, TST, RNF4, DUSP5,
PPP1R15A, STAT2, BTBD10, CCND3, EEF1D, PRMT1, ACP1, ARID3A, PABPN1, SLC7A5, RNASET2, MAEA, CDC42BPB, SND1, LRP3, TRAPPC1, DDAH1, USB1, CCT6A, GOT2, TIMP1, SERF2, SMG9, HNRNPM, CD2AP,
CYB5R1, PABPC4, AP3S1, RPL3, TMEM109, RPS11, EIF4H, TPT1, ERH, TNFRSF12A, NAP1L1, KDELR1, P3H2, CLASP1, SERP1, STX3, HNRNPAB, CERS6, EIF3I, GLO1, MRPS5, MTMR12, TFDP1, GNG12, RNF181,
POLR2B, PROS1, WDR62, CD320, MRPL20, H1-2, SNRNP40, ZNF45, UTP14A, RP9, DONSON, NRAS, IFI35, G3BP2, KLHL36, TUFM, RPS14, ATP1A1, FLII, PLEKHF1, RANBP1, IL13RA2, RPL30, PIGT, MAD2L1,
SEL1L3, SNHG15, PHF5A, BCAT2, HMGN1, ANKRD27, LOX, ZC3H15, ZNF226, SLC39A6, AGPAT5, GLIPR2, ERRFI1, PSMC4, CBX6, AMY1C, CLIC1, TPRG1L, PKM, ABCA1, ITPR3, ZBTB42, GTF2IP1, FKBP1A, SPATA20,
KARS1, ATG7, S100A11, TOMM22, KIF3B, GSK3B, SNAP91, LOC100132774, PLSCR3, CHMP4B, ZNF738, AP2S1, CNFN, AATF, CENPK, PTPMT1, MED21, SEC22B, GAGE12J, PRKDC, RRAGD, GTF3C5, HOXB7, FTH1, HSP90AB1,
TMEM117, DYNC1H1, RHOBTB3, LAGE3, DUSP23, CAD, SNORA70, DMAP1, PANX2, MAD2L2, YBX1, TUBB7P, RAB13, AIRIM, TMEM205, TM9SF3, GTF2H4, PPP1R10, HBEGF, NOP16, WEE1, DDX47, RHOB, XBP1, PLAU,
SH3GL1, MSN, PYCR2, ATP2A2, RAB32, ZNF404, PDGFRL, NUCLEOLIN, NOLC1, GEMIN5, TMEM87A, EIF2B1, WDR45B, TMEM181, RHOC, DNASE2, RAB5B, MLL4, DIAPH1, MSRB2, MRFAP1, TSPAN31, AP2M1, FASTKD4, STK38,
STUB1, HSPA1B, HPRT1, CPSF1, TMEM138, SMUG1, UHRF1, ZFAND2A, TRAPPC2L, IPO9, TPP1, UTP18, AASDHPPT, FLNB, OAT, NUDT21, PURB, KAT2A, SLC25A1, RGS2, NMRAL1, SWI5, ODC1, AVPI1, NSMCE2,
YTHDF2, DR1, LOC648740, RRP1B, LAP3, H3C8, NAA38, TIMM23, ATP13A1, SQLE, GLTP, OPTN, SGTA, RPL24, LARP7, FAHD2B, C6orf62, NPC2, ERO1A, MRPL23, EPHA2, ARL6IP1, RPS6KA4, SUSD1, ANLN,
NFIA, ZNF512, RACGAP1, DDIT3, RAB2B, PSAP, SERPINE2, COX5B, NAXE, PIK3CB, HSPA4L, SAT1, MRPL24, MTMR4, ATOX1, CCZ1B, TMED9, FAM50A, SPRYD3, DVL3, PTTG1IP, ACLY, HSPA8, MAPKAPK3, MARCKSL1,
SMARCAD1, TCERG1, NTSR1, ARL6IP6, ANKLE2, TLK1, ISYNA1, FBRS, COX19, FUBP3, CYB5R4, GLRX, ARF5, CCDC92, ID3, NCK1, WDR55, RPRD1A, GPI, SLC25A39, ATP6V1F, STT3B, PPIAL4A, CCDC93, LARP6,
ISCU, TMEM237, PROCR, G0S2, SLC39A14, CTDSPL, PRKAG1, IPO5, MC1R, PA2G4, STMN3, ANKRD1, TK1, FAM13B, IPO4, SNF8, MT1A, FIG4, GTF2F1, ITGB1, EEF1A2, ECHDC2, CRY2, ZNF217, PYGB,
RRAGC, RPL22, AMD1, UBE2G1, RUSF1, PPRC1, NEK1, SNRPC, SIGMAR1, RPL39L, VSTM1, ZFC3H1, SMIM12, BRK1, TLCD5, SHOC2, ALPP, C9orf78, UBE2T, PAQR3, FAM217B, RPL14, TMEM200A, DBI, TMEM14A
